# Gene inhibition affects response to chemical in K-562, Abt-751 400.0 nM

Organism: Homo sapiens
Source: BioGRID ORCS
Library: CRISPRi Targeted Library (Weissman, 2017) (CRISPRi, inhibition, dCas9-KRAB)
Format: Pool, positive and negative selection
Genes scored: 1028
Analysis: Log2 Fold Change (L2FC)
Hit criterion: Score.1 (Rho (Log2e Treated vs. Untreated)) > 0.15 OR Score.1 (Rho (Log2e Treated vs. Untreated)) < -0.15
Study: Jost M (2017), PMID 28985505

inhibition of hit genes results in decreased sensitivity to Abt-751 (positive rho score) or increased sensitivity to  Abt-751 (negative rho score)

Hits (383):
CAD VPS29 RAD9B HSD17B12 MTHFD1 CYB5B SEH1L PSMD4 VARS2 HSD17B10 MED23 PPP2R1A MRPS9 REXO2 VPS35 MED19 MRPS35 NRBP1 MRPL33 MRPL17 MRPS11 MTPAP MRPS5 CASP8AP2 MRPL22
MRPS12 MRPS23 MRPL10 SLC7A1 MED24 TRRAP MAX MRPS17 MRPL18 MRPL36 STAT5B MRPL43 IMPDH2 MED14 GAB2 EMC2 TARS2 MRPS33 MAPKAP1 MED11 MRPS21 MRPL57 MRPL42 SSBP1 MRPL34
MRPL3 UMPS DAP3 CDK6 PNISR RANBP3 PPP2CA MRPL19 SOS1 MRPL32 MED16 COX11 ATP5F1B EIF4G2 CARS2 MED9 WAPL GTF2H1 MRPL27 TTI2 MRPL55 CLNS1A CHAF1B C12orf60 TAF2
MRPS18A MRPL46 TRMT10C NUP58 MRPS10 XPO1 MED7 PEX5 MRPS28 ERAL1 CCNC PNPT1 MTERF3 MRPL37 RBM12 WDR77 ATP5PB MRPS14 DMAP1 VPS4A DMAC1 MRPL39 PPP2R2A MRPL13 MRPS27
METTL17 MRPS16 PARS2 MED17 KIF2C ERCC3 PEX13 MRPL58 MRGBP RPTOR MRPS25 MNAT1 HACD2 MED12 TAFAZZIN SCO1 OXA1L MRPL24 GTF2E1 MAU2 OPA1 TTI1 MRPL9 CHD4 NDUFA9
LSM12 SLC25A10 NDUFA8 UQCRB HYPK HCCS CPSF6 TCERG1 RNGTT ADPRM EIF3H INPPL1 LARS2 PRMT5 AFG3L2 GATB PSMD7 GTF2H4 PTCD1 ATP5MF ELP4 RARS2 MRPL30 AARS2 MARS2
DNASE1L1 GET3 GTF2B HPS5 NDUFB4 TMX2 SUPV3L1 MRPS18B MRPS24 MICOS10-NBL1 MICOS10 MED8 MED21 DHODH ATP5MF-PTCD1 POLR3B MYB TIMM9 IWS1 COX16 MRPL14 EXOC2 PSMD12 MAP2K3 PGK1
MED28 VPS16 POLR1G COX6C MAPK14 MED10 RICTOR NDUFB2 SFXN1 ORC5 NDUFB8 TRMT5 WDR3 PRPF39 TPR EXOSC4 GRSF1 MED22 MED1 MED29 GFI1B MTHFD2 POLG2 NDUFAB1 MED31
METAP2 ARID2 PPP1R8 DHX29 COX7C LAMTOR5 WDR7 NOP2 NDUFS8 NDUFB10 TAMM41 NOP10 POLR3A NDUFS1 UBA1 LAMTOR3 DBR1 EXOSC9 C17orf100 CCNF PDSS2 FBXO28 GTF2H5 PITRM1 MTMR9
THAP11 COX5A SUPT6H SKA3 SP1 RMP64 RNF20 TAF1 PTBP1 LAMTOR4 EIF3D NSMCE3 GTF2A2 INTS3 NDUFA6 NRF1 NUP54 BTF3 TSFM ECSIT COX17 COA3 ISCA2 SAE1 STXBP4
ABCB7 NDUFS5 BCR EIF2B2 SLC38A2 TRNAU1AP NDUFAF5 VMP1 PSMC2 ZNHIT6 RPS5 TIMM23 PSMA7 TIMM23B GINS4 EFL1 DDOST PGAM1 KLF1 NARS2 NUDT21 EXOSC6 INO80B CDS2 CENPL
DIS3 RTCB EMSY OGFOD1 RAD51 EXOSC2 ACACA RPL36A-HNRNPH2 TIMM50 NDUFB1 MRPL52 ALAD CTCF RPL36A FTSJ3 TAF13 WNK1 ATP1A1 RPL9 RBBP8 RPL28 YLPM1 RNF146 ZNF518A ESF1
QARS1 TOMM22 FARSA SHOC2 PFAS GTF2A1 MTBP PSMA2 ATRX SLC1A5 DNAJA3 VPS39 TMEM126B CNIH4 RIOK2 ATXN10 EIF6 NDUFV2 KDM1A PPAT PWP1 SNRNP70 PPP1R10 ADSL TIMELESS
CHAF1A SLC7A5 CENATAC SDHC IMMT CCDC174 MCM4 IPO7 TIMMDC1 HBS1L FDPS ATF5 FNIP1 WARS2 HMGCS1 EFR3A MMD ATP6V1C1 SLIRP FKBP15 CINP POLR2D TONSL CBX3 GTF3C3
MCM3 DSTYK TBP LRRC46 RPL7A LSM3 SLC7A6OS NDUFC1 ORC1 ITFG2 PABIR1 ZNF292 STAT5A ASPM NAA30 IGF2BP1 SPI1 ENY2 HASPIN NUDCD2 KNTC1 SERBP1 SESN2 UBE2D3 BCL2L1
CDKN1C TRIP13 SETD5 GPS2 PTPN1 CCNB1 SGO1 KICS2

Cells: K-562 (Chronic Myeloid Leukemia Cell Line)
Setup: Drug Exposure, 13 Days, Abt-751 400.0 nM
Phenotype: response to chemicals
